Set: isoflurane DB00753 rat GSE1779 sample 2771
Species: Rattus norvegicus
Database: Enrichr library Drug Perturbations from GEO
Study: GSE1779
Set type: genes differentially expressed after treatment with a drug or compound
Resource: http://www.ncbi.nlm.nih.gov/geo/

Up-regulated or higher (362):
Vsnl1, Ywhah, Ctbp1, Ppp2r2b, Zmynd11, Gpd1l, Hdac11, Alcam, Gstp1, Rpl7a, Tmem178a, Akr1a1, Tceal9, L1cam, Scap, Pak3, C12h12orf43, Marcksl1, Clstn1, Mrpl3, Basp1, Scyl2, Cox14, Mapk8ip3, Rps2-ps42,
LOC100912041, Ndufs6, Pdxp, Atp6v0c, Mboat7, Brsk1, Ntsr2, Ppa1, Map1a, Pkm, Maged1, Dennd5a, Hras, Cbarp, Aplp2, Ttr, Npepps, Rps6, Egr1, Ndn, Eif3g, Syp, Slc32a1, Ilf3, Hmgn3,
Cracdl, Rgs4, Astn1, LOC679885, Penk, Fxyd7, Ndufb2, Ttc3, Hmgb1, Srsf5, Gabrb2, Atg12, Tsen34, Itfg1, Dnpep, Chgb, Rps27, Dgkz, Bend6, Rpn2, Aplp1, Morf4l1, Dcaf7, Dnajc27, Cops8,
Acsl3, Tyro3, Bpnt2, Fam237a, Nsg2, Mrpl43, Tmx4, Gng10, Gpr88, Snap25, Cyfip2, Tagln3, Itpr1, Mphosph8, Gng3, Atpaf1, Opcml, Ndufs8, Jpt1, Ngef, Dnm1, Pcnp, Psmc5, Ndufb4, Rps19,
Atp6v0e2, Fam107a, Kansl2, Ckb, Stmn1, Ccn3, Mat2b, Ndufa10, Elob, Tppp, Mtch1, Gprasp1, Stx7, Inpp4a, Usp11, Wdr6, Mycbp2, Ppp1r1b, Arf3, Plk2, Sumo3, Ap3d1, Rpl15, Ly6h, Flywch1,
C1qbp, Atp1b1, Mapt, Herc2, Tuba4a, Atp1a3, Slc12a5, Slc25a23, Magee1, Pigp, Tmem59l, Mlc1, Fbxo11, Cadm1, Erlec1, Rpl38, Rprm, Scg5, Camk2n1, Minar2, Tomm6, Tnk2, Stmn3, Hpcal1, Chchd10,
Hint1, Pygb, Dlat, Prmt2, P4htm, Samm50, Mlf2, Slc25a3, Tfrc, Csnk2b, Eef2, Rab7a, Pamr1, Egln2, Gars1, Nisch, Ndufb3, Tcp1, Supt5h, Rab6b, Pcgf5, Ipo9, Gdi1, Ap2m1, Ssx2ip,
Slc17a6, Gda, Mdh1, Micos13, Vps29, Ppp1r1a, Npy, Copg1, LOC102549726, Tnks2, Gdi2, Habp4, Mrpl54, Npdc1, Cxxc5, Gaa, Srp14, Gabarapl2, Rabac1, Septin5, Eri3, Timm8b, Uqcrc1, Mpped1, Ncald,
Tusc3, Fam120a, Ptgds, Pcsk1n, Nrsn2, Tspyl4, Got1, Rpl41, Tubb2a, Gad1, Cpne5, Ttyh1, Ndufc2, Plcb1, Nrcam, Fkbp1a, Syn1, Tmem65, Pgrmc1, St6galnac6, Clk1, Mesd, Hap1, Vamp2, Nell2,
Ndufa12, Rps10, Rai1, Dctn1, Mef2c, Wfs1, Ldha, Rpl5, Eif5a, Rtn1, Prickle2, Trmt112, Kifbp, Cbx6, Ca11, Camk2g, Ndrg4, Ywhaz, Serbp1, Ppp1ca, Rpl12, Rbx1, Nedd8, Rps3, Btbd2,
Gabarapl1, Atp6v1e1, Sncb, Ypel3, Mrps14, LOC100360491, Cck, Lyplal1, Slc25a22, Zcchc12, Ttc9b, Slc17a7, Reep5, Smim48, Zfp330, Rpl27a, Ypel5, Gstm5, Atp5mc3, Ctxn1, Gripap1, Ei24, Psmb7, Mrfap1, Prdx2,
Uqcr10, Actb, Dad1, Serinc3, Atp5f1e, Rpl37a-ps12, Arl2bp, Ifi27, Rasgrf1, Meg3, Pin1, Disp2, Atp9a, Plcxd3, Wars1, Vopp1, Tcf25, Aph1b, Alg2, Snx3, Pld3, Celf5, Rps3a, Wdr55, Snrnp70,
Uchl1, Uqcrb, Dync1h1, Sv2b, Rbm5, Eif3m, Rpn1, Anapc4, Vps54, Grina, Adcy2, Hsbp1, Bcat1, Nme1, Serf2, Gap43, Rpl13a, Rpl3, Uba1, Tecr, Ddx1, Prkce, Atp6v0d1, Sfxn3, Rab6a,
Ahcyl1, Cox7a2l, Ndufb6, Aldoc, Nrgn, Sncg, Atp6v1d, Ctsa, Fxyd6, Rtca, Sypl1, Bex3, Tacc2, C1qtnf4, Syngr3, LOC257642, Slc3a1, Spag9, Serpine2, Rpl35, Ncdn, Vdac2, Sod1, Stk32c, Dync1li2,
Atp5po, Ndufv1, Napa, Git1, Ctnna2, Pcp4, Nemf, Gnl3l, Dynll2, Pnma8b, Rps13, Slc30a3

Down-regulated or lower (238):
Slc25a18, Commd1, Cryab, Psap, Psenen, Ghitm, Hivep2, Ndufa11, Eif4a2, Rps27a, Mag, Dnaja1, Tf, Cox8a, Scg3, Fez1, Mpc1, Ptma, Rraga, Ca2, Rack1, Cox7a2, Rnf13, Cplx1, Ybx1,
mt-Co2, Skic8, Gpi, Schip1, Olig1, Cct4, Yjefn3, Fau, Rpl17, Vip, Rpl36a, Rpl34, Ostc, Rps15a, Dnaaf9, Ftl1, Ppp1r3c, Retsat, Nrsn1, Rpl6, Rab2a, Zwint, Pllp, Crip2, Crym,
Cops3, Psmb5, Phgdh, Cpe, Pdcd10, Tnpo1, Atp5f1b, Tp53inp2, Cd81, Cd9, Prnp, Apod, Atp1a2, Sgk1, Hprt1, Prdx1, Prkcsh, Ndufb11, Cd63, Fabp7, Fermt2, Tprg1l, Pde2a, Rpl36al1, Snrpg,
Gapdh, Mrpl42, Ncoa4, Hpca, Dbndd2, Eef1a1l2, Cops6, Mbp, Nrn1, Hsd11b1, Park7, Kif5c, Gpr37, Tmem176b, Sirt2, Uqcrh, Rhob, Sparcl1, Sdcbp, Zfp423, Evi2a, LOC100912086, Rrp1, Apoe, Gpr37l1,
Cox6c, Trak2, Sumo1, Csnk1g2, Hspe1, Csrp1, Tspan2, Rps25, Mog, Gsto1, Ran, Taldo1, Rps28, Ppp1r8, Hipk2, Rps4x, Khdrbs3, Actg1, Ctss, Tmsb4x, Rpl31, Selenop, Aldoa, Selenom, Ywhae,
Calr, Mal, Atp5mc1, Ndufb9, Rps21, Nefm, Caly, Hsp90ab1, Rilpl2, Orc4, Cox4i1, Hspa8, Oxr1, Clu, Cldn11, Cdo1, Tbca, mt-Nd1, Cnp, Cct6a, Rpl27, Mybbp1a, Cnn3, Ddx25, Lhx2,
Fabp5, Selenow, Slc1a3, Gab1, Hcn1, Ankrd40, Cst3, Klhl7, Lmo4, Ndrg2, Ppib, Ddt, Cox6b1, Cfl1, Laptm4a, Rnd2, mt-Cytb, S100a1, Abcd3, Uqcrq, Mt3, Cyp4a3, Rps29, Hspa5, Dynll1,
Cfdp1, Cct5, Arpc1a, Ppp1cb, Vim, Enoph1, Dnajc6, Tubb2b, Sparc, Nsmf, Atp5mk, Chn1, Hsp90b1, Rps9, Pdia6, Ctnnb1, Mobp, Lcmt1, Cd164, Rpl9, Nfix, Ilf2, Sec61b, Atp5f1a, Calm2,
Igsf8, mt-Nd3, Coxfa4, Capn2, Glul, Aco2, Gpm6b, Gstt3, Rps14, Ndufa3, Sptbn2, Ptn, Rps23, mt-Nd2, Gnb1, Cxcl14, Myl12a, Prdx6, Rgcc, Rps2, Pomp, Spcs2, Calb2, Zfp644, Dop1b,
Rps16, Fxyd1, Hsd17b10, Eif4g2, Septin4, Plp1, Scd, Cyp51, Polr3k, Htra1, Hnrnpc, Esd, Idh2
